# bergenin-2726

Organism: Homo sapiens
Source: Harmonizome dataset CMAP Signatures of Differentially Expressed Genes for Small Molecules
Set type: small molecule perturbation
Association: gene-small molecule associations by differential expression of gene following small molecule perturbation
Measurement: gene expression by microarray

Increased expression (99):
SIGLEC7 AGMAT ANO2 CATSPERZ AGPAT4 ICA1 ERAP1 TNFRSF17 FLRT1 UGCG CCL22 SRSF5 PLPPR3 ELL2 PTPRF SPTLC2 EPS8L1 COPZ2 PLCD1 TAF6L INPP5K PYHIN1 EIF4EBP2 ICOS DLK2
RAD51B DNMT3A FOSL2 CEP41 ZNF614 NOD2 DPYSL3 WDR25 NDST1 EHMT1 SCGN LMTK1 CD84 PRLH INKA2 AIPL1 ST7L STAM2 NFKBIB CD36 SLC9A3 TTC38 CSRP3 SSTR2 NECTIN1
MDM4 BDNF C10orf95 WDR55 BCL2L2 LILRA2 G0S2 KLF6 PLCG1 DMP1 ZNF137P PKD2L1 SHANK2 NPPA GJD2 GATA3 SPON1 MXD4 MYL11 APOBEC1 TBKBP1 HLA-F SERPINA5 TRIM62 GHRHR
PLK4 IFNA17 MAPRE3 TBC1D1 CHST3 PBRM1 FERMT1 B3GALT4 LENEP SOX15 SERPINB13 FGFR1 SIRT4 CCDC121 LINC00652 CNOT4 NEDD4L HYAL1 CCN2 SLC12A4 EVA1B CNNM2 IGL YTHDC2

Decreased expression (99):
REM1, ELOA2, GPR75, MRPL44, MAB21L1, COQ6, RAP1GAP2, BMP15, AQP9, GABRR2, EYA3, CLIP2, DDX6, SLC6A20, OR2F1, NIPAL2, FGL1, MYH15, BMERB1, ARSB, LZTS3, CASS4, MEP1B, ARL15, DPYS,
GRIP2, KPNA5, CCDC57, IDI2-AS1, IL2, EEF1AKMT3, SUSD5, MYOZ3, RCAN3, ST8SIA5, GRPR, CRYGC, DTX2, KCNS1, CYP7B1, CORT, FOXO4, FLT4, SPTLC3, CLDN7, ICAM5, TRPV6, MAGEF1, GPC3, LTBP3,
APOC4, GSTT1, TUBB2A, C22orf46P, FGF23, TEAD3, NNAT, PRKCZ, CYSLTR1, MAGEH1, ARMCX4, TAS2R10, WDR33, RSPH14, LOC257152, MAPK8, H3C2, NBR2, PIPOX, ARID5A, SLC12A5, RHBDD3, NAG18, FOXD1, CBX4,
SPATA1, MBL1P, TIGD6, SMR3A, RIBC2, DSPP, TBL1Y, HNRNPA3P1, NOCT, GNG4, IFNA14, BNC2, CFAP45, PKD2L2, KLHL36, NEUROD4, ABCC2, POLH, POM121, ERMAP, STARD13, MTSS2, SCN10A, H2AC13
